# CPC017 A549 24H-BRD-K23478508 (digoxin)-10.0

Organism: Homo sapiens
Source: Enrichr library LINCS L1000 Chem Pert
Set type: genes differentially expressed after treatment with a drug or compound
Resource: https://clue.io/

Up-regulated or higher (185):
ABCD3, ACAP1, ACVRL1, ADCYAP1, AK2, AKAP9, AKIRIN2-AS1, AKR1A1, AKR1B1, AMDHD2, ANGPTL2, ANKRD10, ANKRD17, ANP32A, ANXA4, AP2S1, APOE, APOO, AQP1, ARHGAP28, ARHGAP33, ARHGAP35, ARHGEF3, ARRB2, ASIC2,
ATP11A, ATP1A1, ATP1B2, ATP2B1, ATP2B4, ATP5F1C, ATP5F1D, ATPAF2, ATXN2L, AURKA, BAP1, BBX, BRWD1, BTD, C11orf71, C1QA, C1QB, C6orf62, CA4, CACNG4, CACNG5, CALCB, CALD1, CALU, CAPN10,
CASP10, CCDC59, CCL17, CCND2, CCND3, CCR9, CD44, CEP104, CEP72, CEP85, CERS4, CETN1, CFH, CH25H, CHD8, CHI3L1, CHMP1B, CKB, CLN8, CLTB, CNPY2, COBL, COL6A1, CPSF6, CREB1,
CSTF2T, CTAGE11P, CTBP1, CYP3A7, CYP46A1, CYP51A1, DCTD, DPM2, DRD1, DSTN, ECH1, EDEM3, EGF, EGFR, EIF1B, ELAC2, EN1, EPS15, EVL, FAM149B1, FAM168B, FBXW10B, FOXO1, FRY, FUT3,
FUT6, FXR2, GALNS, GALNT2, GCFC2, GNL3LP1, GPR107, GPR135, GPR22, GRIN1, GTF2E2, GUCA1A, GULP1, GZMA, HCFC2, HCG4B, HCK, HDAC6, HEATR1, HEMK1, HERC6, HNF4A, HNF4G, HNRNPAB, HOMER2,
HSPG2, IKBKE, INHBE, ITGA4, JPT2, KAT6A, KDM3A, KIF2C, KIF5C, LAP3, LHPP, MAGEB2, MYOZ2, NABP1, NNT, NOS3, NOX4, NPC1, NPTN, NPTX1, NUSAP1, OGG1, OXSR1, PEX1, PGRMC1,
PKP3, PLEKHM1, PPIL2, PPP1CA, PPP2R5C, PRCP, PRKX, PTMA, PTPRF, PWP1, RAB3GAP2, RAD50, REG1CP, RGL2, SH3BP5, SLC5A6, SMYD3, SPR, SYK, TAF1A, TAF6, TBC1D1, TCERG1, TCP10L3, TMEM63A,
TP53BP2, TRIM13, UBE2C, UBQLN2, UTP14A, XBP1, XPNPEP1, ZC3H7B, ZNF16, ZNF91

Down-regulated or lower (148):
- CHD3 (chromodomain helicase DNA binding protein 3)
- EIF1 (eukaryotic translation initiation factor 1)
- IGFBP3 (insulin like growth factor binding protein 3)
- B3GALT1 (beta-1,3-galactosyltransferase 1)
- AKAP13 (A-kinase anchoring protein 13)
- GFPT1 (glutamine--fructose-6-phosphate transaminase 1)
- XPNPEP3 (X-prolyl aminopeptidase 3)
- ITGB3 (integrin subunit beta 3)
- DSP (desmoplakin)
- CDK9 (cyclin dependent kinase 9)
- MISP (mitotic spindle positioning)
- ADGRB1 (adhesion G protein-coupled receptor B1)
- BBLN (bublin coiled coil protein)
- GRID2 (glutamate ionotropic receptor delta type subunit 2)
- PAK6 (p21 (RAC1) activated kinase 6)
- GSTZ1 (glutathione S-transferase zeta 1)
- CLN3 (CLN3 lysosomal/endosomal transmembrane protein, battenin)
- TLR4 (toll like receptor 4)
- FOXG1 (forkhead box G1)
- NOSIP (nitric oxide synthase interacting protein)
- FOXO4 (forkhead box O4)
- TUSC3 (tumor suppressor candidate 3)
- ANGPT1 (angiopoietin 1)
- EGR1 (early growth response 1)
- ATF7IP (activating transcription factor 7 interacting protein)
- JMJD7 (jumonji domain containing 7)
- AKR1C1 (aldo-keto reductase family 1 member C1)
- EML3 (EMAP like 3)
- CALM1 (calmodulin 1)
- DNAJC12 (DnaJ heat shock protein family (Hsp40) member C12)
- IL1B (interleukin 1 beta)
- NPRL2 (NPR2 like, GATOR1 complex subunit)
- LYRM1 (LYR motif containing 1)
- DPF2 (double PHD fingers 2)
- EP300 (EP300 lysine acetyltransferase)
- LBR (lamin B receptor)
- RECK (reversion inducing cysteine rich protein with kazal motifs)
- COL4A1 (collagen type IV alpha 1 chain)
- FAM163A (family with sequence similarity 163 member A)
- FLAD1 (flavin adenine dinucleotide synthetase 1)
- TRPV6 (transient receptor potential cation channel subfamily V member 6)
- TMEM230 (transmembrane protein 230)
- BAHD1 (bromo adjacent homology domain containing 1)
- DLGAP5 (DLG associated protein 5)
- BLOC1S1 (biogenesis of lysosomal organelles complex 1 subunit 1)
- PMP22 (peripheral myelin protein 22)
- NRAS (NRAS proto-oncogene, GTPase)
- PMPCA (peptidase, mitochondrial processing subunit alpha)
- SKIC2 (SKI2 subunit of superkiller complex)
- CREB1 (cAMP responsive element binding protein 1)
- GAS2L1 (growth arrest specific 2 like 1)
- CPA4 (carboxypeptidase A4)
- ARNT (aryl hydrocarbon receptor nuclear translocator)
- DDX47 (DEAD-box helicase 47)
- AMIGO2 (adhesion molecule with Ig like domain 2)
- CPOX (coproporphyrinogen oxidase)
- MAP4K4 (mitogen-activated protein kinase kinase kinase kinase 4)
- ATF4 (activating transcription factor 4)
- NAV2 (neuron navigator 2)
- BBIP1 (BBSome interacting protein 1)
- FPR1 (formyl peptide receptor 1)
- PNLIPRP2 (pancreatic lipase related protein 2 (gene/pseudogene))
- GABRR2 (gamma-aminobutyric acid type A receptor subunit rho2)
- B9D1 (B9 domain containing 1)
- TIMCC (TIM double twin CX3C motif chaperone)
- AHNAK (AHNAK nucleoprotein)
- ACTL7A (actin like 7A)
- JADE2 (jade family PHD finger 2)
- PLSCR1 (phospholipid scramblase 1)
- GABPB1-IT1 (GABPB1 intronic transcript)
- ELK4 (ETS transcription factor ELK4)
- RARB (retinoic acid receptor beta)
- NR2F6 (nuclear receptor subfamily 2 group F member 6)
- CNGB3 (cyclic nucleotide gated channel subunit beta 3)
- CEP135 (centrosomal protein 135)
- ADH5 (alcohol dehydrogenase 5 (class III), chi polypeptide)
- CD81 (CD81 molecule)
- ARAP2 (ArfGAP with RhoGAP domain, ankyrin repeat and PH domain 2)
- H3C7 (H3 clustered histone 7)
- ARHGAP33 (Rho GTPase activating protein 33)
- PLS1 (plastin 1)
- H2AC25 (H2A clustered histone 25)
- PTK2B (protein tyrosine kinase 2 beta)
- ICAM3 (intercellular adhesion molecule 3)
- SUGCT (succinyl-CoA:glutarate-CoA transferase)
- ARHGAP15 (Rho GTPase activating protein 15)
- SHLD2 (shieldin complex subunit 2)
- DDX6 (DEAD-box helicase 6)
- FAM135A (family with sequence similarity 135 member A)
- ETFB (electron transfer flavoprotein subunit beta)
- AURKA (aurora kinase A)
- RFX5 (regulatory factor X5)
- FSHB (follicle stimulating hormone subunit beta)
- B4GALT7 (beta-1,4-galactosyltransferase 7)
- UTP25 (UTP25 small subunit processome component)
- DST (dystonin)
- PIK3R4 (phosphoinositide-3-kinase regulatory subunit 4)
- TBX3 (T-box transcription factor 3)
- ST3GAL6 (ST3 beta-galactoside alpha-2,3-sialyltransferase 6)
- DIMT1 (DIM1 rRNA methyltransferase and ribosome maturation factor)
- CASKIN2 (CASK interacting protein 2)
- TMEM268 (transmembrane protein 268)
- CENPC (centromere protein C)
- RIGI (RNA sensor RIG-I)
- AGER (advanced glycosylation end-product specific receptor)
- CBLL1 (Cbl proto-oncogene like 1)
- DOCK6 (dedicator of cytokinesis 6)
- GAR1 (GAR1 ribonucleoprotein)
- H2BC8 (H2B clustered histone 8)
- CACNB2 (calcium voltage-gated channel auxiliary subunit beta 2)
- FZD9 (frizzled class receptor 9)
- TMEM109 (transmembrane protein 109)
- COASY (Coenzyme A synthase)
- CENPN (centromere protein N)
- CLUL1 (clusterin like 1)
- CD24 (CD24 molecule)
- USP14 (ubiquitin specific peptidase 14)
- CDC6 (cell division cycle 6)
- DEK (DEK proto-oncogene)
- WBP1L (WW domain binding protein 1 like)
- ANKRD12 (ankyrin repeat domain 12)
- CANT1 (calcium activated nucleotidase 1)
- CAPN3 (calpain 3)
- AKAP17A (A-kinase anchoring protein 17A)
- ABCG1 (ATP binding cassette subfamily G member 1)
- SNHG20 (small nucleolar RNA host gene 20)
- BLNK (B cell linker)
- EPHB2 (EPH receptor B2)
- NPBWR2 (neuropeptides B and W receptor 2)
- LPGAT1 (lysophosphatidylglycerol acyltransferase 1)
- FAM174B (family with sequence similarity 174 member B)
- KAZN (kazrin, periplakin interacting protein)
- HFE (homeostatic iron regulator)
- BNC2 (basonuclin zinc finger protein 2)
- ZSWIM1 (zinc finger SWIM-type containing 1)
- CPNE6 (copine 6)
- IL6 (interleukin 6)
- HESX1 (HESX homeobox 1)
- ENPP1 (ectonucleotide pyrophosphatase/phosphodiesterase 1)
- TAT (tyrosine aminotransferase)
- HAND2 (heart and neural crest derivatives expressed 2)
- GGA2 (golgi associated, gamma adaptin ear containing, ARF binding protein 2)
- ADAR (adenosine deaminase RNA specific)
- IGF2R (insulin like growth factor 2 receptor)
- BLMH (bleomycin hydrolase)
- FGF18 (fibroblast growth factor 18)
- DCAF6 (DDB1 and CUL4 associated factor 6)
- COPB2 (coat protein complex I subunit beta 2)
